# CPC006 SW620 6H-tgx-115-160.0

Organism: Homo sapiens
Source: Enrichr library LINCS L1000 Chem Pert
Set type: genes differentially expressed after treatment with a drug or compound
Resource: https://clue.io/

Up-regulated or higher (46):
FAM149B1, GBE1, ARID4B, HTR5A, GGCX, ADH5, OSGIN1, ZNF83, VWA7, MAPKBP1, CASP10, FZD9, CBLL1, HDAC6, PTPN21, ZNF821, PSMA7, LAMB4, AURKA, ZNF329, ETHE1, RPL3, CCND2, IGF1R, ADCY2,
HBB, CCR9, ALDH9A1, SMC1A, ATXN2L, CCKBR, HAX1, HSD17B11, PKP3, ADAM17, ITGB5, CLEC1B, H2BC8, CDH3, L1CAM, CA4, IGFALS, CHN2, C1QA, DECR2, CYLD

Down-regulated or lower (25):
- AKTIP (AKT interacting protein)
- ARHGAP25 (Rho GTPase activating protein 25)
- CD320 (CD320 molecule)
- CDK7 (cyclin dependent kinase 7)
- CLDN11 (claudin 11)
- COASY (Coenzyme A synthase)
- CRB1 (crumbs cell polarity complex component 1)
- CREBZF (CREB/ATF bZIP transcription factor)
- DEFB1 (defensin beta 1)
- DLK2 (delta like non-canonical Notch ligand 2)
- DSN1 (DSN1 component of MIS12 kinetochore complex)
- E2F4 (E2F transcription factor 4)
- EFHD1 (EF-hand domain family member D1)
- FEZ2 (fasciculation and elongation protein zeta 2)
- FKBP1A (FKBP prolyl isomerase 1A)
- FKBP4 (FKBP prolyl isomerase 4)
- GABBR1 (gamma-aminobutyric acid type B receptor subunit 1)
- GNAT1 (G protein subunit alpha transducin 1)
- HNRNPH2 (heterogeneous nuclear ribonucleoprotein H2)
- HNRNPL (heterogeneous nuclear ribonucleoprotein L)
- ICAM1 (intercellular adhesion molecule 1)
- LHCGR (luteinizing hormone/choriogonadotropin receptor)
- MELK (maternal embryonic leucine zipper kinase)
- NALF2 (NALCN channel auxiliary factor 2)
- PRDX6 (peroxiredoxin 6)
